Organism: Homo sapiens
Source: Enrichr library LINCS L1000 Chem Pert
Set type: genes differentially expressed after treatment with a drug or compound
Resource: https://clue.io/

Up-regulated or higher (61):
ADA2, ADAM10, ALDH1A2, ALDH5A1, ASRGL1, BST2, C3, CDH1, CFB, CYP1B1, EEF1A2, EGR1, EGR2, EPHA3, FGA, FN1, GSTK1, GSTM3, H2BC12, HEY1, HLA-DQA1, HLA-DQB1, HP, HSBP1, ID1,
IFITM1, ISG15, ITPR3, KRT18, KRT19, LEF1, LRRN3, LY75, MAN1C1, MOXD1, MSX1, MXRA5, NDN, NDUFA8, NPDC1, PBX3, PECR, PGGHG, PRDX2, RAB40B, RETREG1, RGCC, RNF128, SDC2, SELL,
SEPTIN6, SH3BGR, SORD, SPINK1, STAT1, TFPI2, TSPAN13, VCAN, VWA1, VWA5A, ZNF423

Down-regulated or lower (61):
QKI, HNRNPDL, FBXO5, SMAD3, DUSP6, SCGB2A2, ADRB2, CCNF, SAP30, CITED2, ARL4C, KRT15, CCNA2, ALDH3A1, MNDA, VCAM1, EMX2, TGFBR3, HSPA2, TGFBR2, CFLAR, RARRES1, HBB, SRGN, NOTCH2NLA,
CDKN1B, NFIL3, FGL2, TFAP2A, MYC, FZD7, HMGCS1, HOXA5, GZMH, TGIF1, PTGER4, DDIT4, KCTD12, NKG7, ALDH1A1, NRIP1, NETO2, IRS2, PLK2, CDCA4, EIF5, LITAF, IFRD2, MAP2K3, KCNJ2,
SLC24A3, GAS1, FOLR1, NRG1, RIN2, MBP, MT2A, PNN, ARID4B, PDGFA, RGS2

Set: LJP006 MCF10A 3H-PHA-793887-3.33
